BRD-K53414658_-666_SW620_6.0_h_10.0_um
Homo sapiens, Harmonizome dataset LINCS L1000 CMAP Signatures of Differentially Expressed Genes for Small Molecules

Set type: small molecule perturbation
Association: gene-small molecule associations by differential expression of gene following small molecule perturbation
Measurement: gene expression by L1000 assay

Increased expression (40):
- 1060P11.3
- APOD (apolipoprotein D)
- ASNS (asparagine synthetase (glutamine-hydrolyzing))
- ASS1 (argininosuccinate synthase 1)
- BTG1 (BTG anti-proliferation factor 1)
- C6orf62 (chromosome 6 open reading frame 62)
- CAMK2N1 (calcium/calmodulin dependent protein kinase II inhibitor 1)
- CD24 (CD24 molecule)
- CD44 (CD44 molecule (IN blood group))
- CFD (complement factor D)
- CLIC4 (CLIC family member 4)
- DDIT3 (DNA damage inducible transcript 3)
- DDIT4 (DNA damage inducible transcript 4)
- DLD (dihydrolipoamide dehydrogenase)
- ENO2 (enolase 2)
- ERBB3 (erb-b2 receptor tyrosine kinase 3)
- ETV1 (ETS variant transcription factor 1)
- G3BP1 (G3BP stress granule assembly factor 1)
- GDF15 (growth differentiation factor 15)
- GREM1 (gremlin 1, DAN family BMP antagonist)
- HSP90B1 (heat shock protein 90 beta family member 1)
- IQGAP1 (IQ motif containing GTPase activating protein 1)
- IRS2 (insulin receptor substrate 2)
- KRT19 (keratin 19)
- MTSS1 (MTSS I-BAR domain containing 1)
- NTRK2 (neurotrophic receptor tyrosine kinase 2)
- NUPR1 (nuclear protein 1, transcriptional regulator)
- PCCA (propionyl-CoA carboxylase subunit alpha)
- PCP4 (Purkinje cell protein 4)
- PIK3IP1 (phosphoinositide-3-kinase interacting protein 1)
- PIK3R1 (phosphoinositide-3-kinase regulatory subunit 1)
- POLR2K (RNA polymerase II, I and III subunit K)
- PSAT1 (phosphoserine aminotransferase 1)
- SERPINB9 (serpin family B member 9)
- SH3YL1 (SH3 and SYLF domain containing 1)
- SOD2 (superoxide dismutase 2)
- SPARC (secreted protein acidic and cysteine rich)
- TRIB3 (tribbles pseudokinase 3)
- TRIM2 (tripartite motif containing 2)
- TXNIP (thioredoxin interacting protein)

Decreased expression (32):
- SCGB2A1 (secretoglobin family 2A member 1)
- CDC42 (cell division cycle 42)
- CD36 (CD36 molecule (CD36 blood group))
- SCGB1D2 (secretoglobin family 1D member 2)
- PBX3 (PBX homeobox 3)
- PI3 (peptidase inhibitor 3)
- IER3 (immediate early response 3)
- ALDH1A2 (aldehyde dehydrogenase 1 family member A2)
- PALMD (palmdelphin)
- KLK10 (kallikrein related peptidase 10)
- SLPI (secretory leukocyte peptidase inhibitor)
- H2AX (H2A.X variant histone)
- RBP1 (retinol binding protein 1)
- JMJD6 (jumonji domain containing 6, arginine demethylase and lysine hydroxylase)
- SPRY1 (sprouty RTK signaling antagonist 1)
- HSPA1A (heat shock protein family A (Hsp70) member 1A)
- NEB (nebulin)
- CD40 (CD40 molecule)
- KLF4 (KLF transcription factor 4)
- FZD10 (frizzled class receptor 10)
- TTN (titin)
- IVL (involucrin)
- ANPEP (alanyl aminopeptidase, membrane)
- PTDSS1 (phosphatidylserine synthase 1)
- ID1 (inhibitor of DNA binding 1)
- TUBB4B (tubulin beta 4B class IVb)
- SCGB2A2 (secretoglobin family 2A member 2)
- GUCY1A1 (guanylate cyclase 1 soluble subunit alpha 1)
- ID3 (inhibitor of DNA binding 3)
- MTERF3 (mitochondrial transcription termination factor 3)
- CHST12 (carbohydrate sulfotransferase 12)
- CALML5 (calmodulin like 5)
